Organism: Homo sapiens
Source: Harmonizome dataset LINCS L1000 CMAP Signatures of Differentially Expressed Genes for Small Molecules
Set type: small molecule perturbation
Association: gene-small molecule associations by differential expression of gene following small molecule perturbation
Measurement: gene expression by L1000 assay

Increased expression (26):
- 1060P11.3
- CAMK2N1 (calcium/calmodulin dependent protein kinase II inhibitor 1)
- CD44 (CD44 molecule (IN blood group))
- CYP51A1 (cytochrome P450 family 51 subfamily A member 1)
- EPHX1 (epoxide hydrolase 1)
- FBP1 (fructose-bisphosphatase 1)
- GNB5 (G protein subunit beta 5)
- HMGCS1 (3-hydroxy-3-methylglutaryl-CoA synthase 1)
- INPP4B (inositol polyphosphate-4-phosphatase type II B)
- INSIG1 (insulin induced gene 1)
- JUN (Jun proto-oncogene, AP-1 transcription factor subunit)
- JUND (JunD proto-oncogene, AP-1 transcription factor subunit)
- LDLR (low density lipoprotein receptor)
- MAPKAPK3 (MAPK activated protein kinase 3)
- MLPH (melanophilin)
- MSMO1 (methylsterol monooxygenase 1)
- NEU1 (neuraminidase 1)
- PAK1 (p21 (RAC1) activated kinase 1)
- PFKL (phosphofructokinase, liver type)
- PHYH (phytanoyl-CoA 2-hydroxylase)
- RAB38 (RAB38, member RAS oncogene family)
- RHOB (ras homolog family member B)
- SOAT1 (sterol O-acyltransferase 1)
- STC1 (stanniocalcin 1)
- TMEM97 (transmembrane protein 97)
- TOX3 (TOX high mobility group box family member 3)

Decreased expression (40):
ALDH3A1, ATP1B1, BGN, CCN2, CEACAM6, COL11A1, COL1A1, COL3A1, COL5A1, COMP, DCN, DLC1, EIF5A, FEZ2, GBP1, GGH, GTPBP8, ID4, IFI27, IGKC, IGKV1-5, LAMA3, LPL, MARCKS, MSLN,
MUC16, NEDD9, NTRK2, PSAT1, RHOBTB3, S100P, SEL1L3, SERPINE1, SLC2A1, SRGN, SRSF6, TAGLN, TMEM47, TSPAN7, VGLL1

Set: BRD-K78431006_crizotinib_HS578T_24_h_3.33_um
